Organism: Homo sapiens
Source: Enrichr library Diabetes Perturbations GEO 2022
Set type: genes differentially expressed in disease samples or models against controls
Resource: https://appyters.maayanlab.cloud/#/Gene_Expression_T2D_Signatures

Up-regulated or higher (171):
A1CF, AADAC, AASS, ABCA1, ABCA13, ABCC2, ABCG2, ACE2, ACMSD, ACSM1, ACSS3, ADGB, ADHFE1, AGXT2, AK4, ALDH1L1, ALDH8A1, ALDOB, ANP32E, APOB, AQP1, ASPA, BLOC1S3, CD36, CDH16,
CDHR5, CFD, CIDEB, CLCN5, CLCNKB, CLDN10, CLDN2, CLRN3, CUBN, CYP24A1, CYP2E1, DDIT4, DEFB1, DNASE1, EFHD1, ENPP3, ENTPD5, ERRFI1, F13B, FAM13A, FBP1, FOLH1, FRYL, FUT9, FXYD2,
GALM, GCGR, GCNT1, GGT1, GK, GLB1L, GLUL, GLYAT, GPX6, GRIA2, GSTA3, HAAO, HABP2, HAO2, HAPLN1, HGD, HSD3B2, IDH1, INMT, ITGB6, ITGB8, JADE3, KCNJ1, KCNJ15, KCNJ16,
KHK, KLHL24, KMO, LGI1, LGR4, LRP2, LRRC19, LUC7L3, MACROD2, MEP1A, MFSD1, MIOX, MME, MMRN1, MR1, MSANTD2, NDST4, NOX4, P3H2, PAH, PAPPA2, PCDH15, PCK1, PDZK1, PGF,
PIPOX, PLAG1, PLAU, PNISR, POFUT4, PPARGC1A, PTER, RANBP6, RDH16, RFX6, RGS11, RGS2, RIDA, RIT2, RNF141, RYBP, SAXO6, SERPINA7, SIX4, SLC10A5, SLC12A3, SLC13A1, SLC13A3, SLC16A7, SLC17A1,
SLC17A3, SLC1A1, SLC22A1, SLC22A12, SLC22A2, SLC22A6, SLC22A8, SLC23A1, SLC27A2, SLC34A1, SLC3A1, SLC44A1, SLC44A4, SLC47A1, SLC4A4, SLC4A7, SLC5A12, SLC5A2, SLC5A8, SLC67A1, SLC6A13, SLC6A18, SLC6A19, SLC7A2, SLC7A9,
SORD, SPP1, SRSF5, TAF1D, TAT, TIA1, TINAG, TMEM174, TMEM52B, TMIGD1, TMT1B, TRDN, TRIM13, TRPM6, TRPS1, UGT3A1, UGT3A2, UMOD, VNN1, WSB1, ZDHHC17

Gene set: GSE59143 Pregnant FemIslet Mm Chip Islets
Study: GSE59143
